# RP13-463N16.6-ASO_G0242147_05-DEGs

Organism: Homo sapiens
Source: Enrichr library FANTOM6 lncRNA KD DEGs
Set type: genes differentially expressed after knockdown, knockout, mutation or overexpression of the named gene
Resource: https://fantom.gsc.riken.jp/6/

Down-regulated or lower (30):
- ATM (ATM serine/threonine kinase)
- CADM1 (cell adhesion molecule 1)
- CSNK1G1 (casein kinase 1 gamma 1)
- DDAH1 (dimethylarginine dimethylaminohydrolase 1)
- DDX60L (DExD/H-box 60 like)
- FAR2 (fatty acyl-CoA reductase 2)
- FKBP9 (FKBP prolyl isomerase 9)
- GLOD4 (glyoxalase domain containing 4)
- ITGBL1 (integrin subunit beta like 1)
- LASTR (lncRNA associated with SART3 regulation of splicing)
- LPP (LIM domain containing preferred translocation partner in lipoma)
- LRCH1 (leucine rich repeats and calponin homology domain containing 1)
- MLLT3 (MLLT3 super elongation complex subunit)
- MTA3 (metastasis associated 1 family member 3)
- MTOR (mechanistic target of rapamycin kinase)
- NEGR1 (neuronal growth regulator 1)
- NSMCE2 (NSE2 SUMO ligase component of SMC5/6 complex)
- PEMT (phosphatidylethanolamine N-methyltransferase)
- PODXL (podocalyxin like)
- RAB14 (RAB14, member RAS oncogene family)
- RELCH (RAB11 binding and LisH domain, coiled-coil and HEAT repeat containing)
- SLC25A38 (solute carrier family 25 member 38)
- SLC36A1 (solute carrier family 36 member 1)
- SRGAP1 (SLIT-ROBO Rho GTPase activating protein 1)
- STX16 (syntaxin 16)
- STX16-NPEPL1 (STX16-NPEPL1 readthrough (NMD candidate))
- SUMO3 (small ubiquitin like modifier 3)
- UXS1 (UDP-glucuronate decarboxylase 1)
- ZDHHC17 (zDHHC palmitoyltransferase 17)
- ZFAND3 (zinc finger AN1-type containing 3)
